Gene list: CLN3
Species: Homo sapiens
Database: Harmonizome dataset LINCS L1000 CMAP CRISPR Knockout Consensus Signatures
Description: ceroid-lipofuscinosis, neuronal 3. This gene encodes a protein that is involved in lysosomal function. Mutations in this, as well as other neuronal ceroid-lipofuscinosis (CLN) genes, cause neurodegenerative diseases commonly known as Batten disease or collectively known as neuronal ceroid lipofuscinoses (NCLs). Many alternatively spliced transcript variants have been found for this gene. [provided by RefSeq, Jul 2008] (NCBI Entrez Gene Database, 1201)
Link: https://ncbi.nlm.nih.gov/gene/1201
Set type: gene perturbation
Association: gene-gene associations by differential expression of gene A following perturbation of gene B
Measurement: gene expression by L1000 assay

Increased expression (250):
HSPB1, CLU, FIS1, LMO3, ANXA3, LTA4H, WASHC4, TNFSF10, GIMAP4, SELL, HHEX, TGFBR2, NME4, CAV2, STOM, ERAP2, ALDH1A1, GLIPR1, PBX1, ACTB, DDR2, TCIM, NEBL, OPHN1, RSL1D1,
FGF13, TLR4, SCD5, COG7, TRMT2B, ATP5MC2, PAK1, BEX1, LTF, ALOX5AP, IKBKE, ZNF652, MT1H, FXYD5, PRDX2, SSBP2, CTSS, TADA2A, GALNT7, LGALS13, RHOB, AKR1B10, MS4A6A, KRT1, DNTT,
COMMD10, MPO, DPYD, ATP5PD, SLC16A1, ALCAM, SRSF1, ARHGAP15, AP1S1, CYBB, ABCG2, BCL11A, LAIR1, ACOX2, TSPAN31, S100A7, MRPL33, RNASE2, MPHOSPH8, CSGALNACT1, CTSG, MNDA, MS4A3, DLST, KCNN4,
CYP1A2, IL18, XPO7, CTSC, EIF4EBP1, BMP4, TG, CA9, TARP, MRPS33, GUSBP3, SERPINA3, NKX2-1, TNFAIP8, UQCRC2, EIF4B, MT2A, CXCL12, LTB, SRP72, AP1S2, EDN3, OAZ1, NDUFAB1, MT1G,
SLC26A4, CDC42, MAL, NPM1, GDE1, SLC6A14, ELANE, SCEL, NPIPB3, BANK1, GAP43, ASH2L, KLF7, PLA2G2D, DNAJA3, NMB, NIPSNAP1, NETO2, MT1HL1, RPL36AL, PRSS21, SERPINB3, GIMAP5, CCNG1, SLC15A2,
HACD3, FZD6, RXYLT1, SFTPA2, SLC7A7, SERPINB4, CNPY2, STX1A, F2R, SLC2A5, DAZAP2, CD53, RPS26, ENTPD1, AIM2, GPR171, SMCO4, TGM2, ID3, RPL36, ADPRM, ZNF430, ABHD17B, ARL4A, SPRR1B,
MYO5C, ADGRE1, MT1E, QDPR, ATP6V0E2, LYZ, PDE8B, RHOA, GATC, RELN, SCAMP1, ME2, CARMIL1, WDR7, JADE1, MS4A4A, PPFIBP2, RFC2, FLI1, DEPP1, CLNS1A, TMEM230, LY86, PLPBP, SET,
ALG8, MRPL42, GPRC5A, GPR65, GZMA, ANOS1, DENND4C, OSMR, PRKCQ, C1orf54, MZT2A, FOXE1, EPAS1, SPINK2, HOPX, LRRC37A3, RIOX2, LRRN3, SLC4A1, GYPC, FCN3, SFTPB, PRMT1, MED6, IL32,
CRYBG1, RDX, EHBP1, PHACTR4, PITX1, GNA13, CD48, UTRN, CNOT4, SIRPG, DMTN, EXOC5, HLA-F-AS1, TRIM16, CCL14, DCTN4, SLC25A37, PUM2, DEFB4A, NDUFS4, PLOD2, PCYOX1, MKI67, CD3E, FOCAD,
MRPS18B, QRSL1, SERPINB9, DIXDC1, PDAP1, RNASE3, PON3, HAPLN1, NCOA4, MDFIC, CNN2, HAUS4, CPVL, CRYBG3, NUP37, SFTPC, SSX1, TNFRSF12A, CHIT1, GASK1B, RMND1, IQGAP2, PLP1, RPS27L, ACP1

Decreased expression (249):
ADO, COPS7A, COMP, SNAI2, PTGS2, MX1, KRT19, COL16A1, CXCL14, HSPA2, ANPEP, G0S2, APOD, TFPI2, IFI6, CXCL3, SERPINF1, PDGFRA, INHBA, HTRA1, WT1, KRAS, PLAT, LGR5, TIMM22,
TOB1, HS2ST1, SLCO4A1, SPINK1, TNFAIP6, NT5E, GAS1, KRT5, FST, SLC38A1, SIK1, DIPK1A, MBL2, KRT23, ISG15, BAMBI, DDAH1, SLC20A1, TPPP3, FGFR3, TPSAB1, RAMP1, MN1, BRD4, VCAM1,
FTH1, NEAT1, TXLNA, ZIC1, PID1, IFIT1, PDLIM3, SIKE1, ANXA4, CD9, CHST2, IL1R1, DLK1, GPNMB, SCGB2A1, CRISPLD2, MFAP3L, HSD17B2, DEGS1, CCND2, GADD45A, AEBP1, CTSK, SUPV3L1, ANGPTL2,
LMNA, HOXC10, CDH11, INAVA, IFI44, SERPINI1, MAP7, MFAP5, TRIB2, AKR1C1, STK26, AKR1C2, SLC16A6, HAUS3, SPON2, FABP5, DOCK4, CXCL1, TES, RAP2A, UBE2L6, PEX5, AKR1C3, STAG2, PDE4DIP,
EPYC, COL6A2, PCOLCE, TSPAN8, CAPN1, CPSF4, EFHD1, NBL1, PCOLCE2, MARCKSL1, NOTCH1, MXRA5, SFRP4, SERPINB2, TARDBP, LYN, PDPK1, COL6A3, HIP1R, PDGFRL, SLC24A3, PDGFA, YBX3, THBS4, ANKRD11,
ACSL5, PTP4A2, AMIGO2, TMEM158, IRF9, CRABP2, GPR137B, PLAAT3, ELN, H1-2, ZNF395, CCDC69, TMEM41B, BRD2, SEMA3C, TSPYL5, SGK1, RTN2, ISLR, MMP19, HSPA1A, MIR22HG, PLLP, TNFRSF25, THBS1,
SPON1, VEGFA, VAV3, PMM1, PRKCZ, CDC7, GAS6, SKP2, NPEPL1, MMP10, SCGB2A2, LCN2, S100P, RAB40B, FBLN2, LEFTY1, SRPX, PRKCI, TRIO, TOX3, MAPK6, EML3, LGALS4, KIF5B, AHR,
CLEC3B, SWAP70, ATP2A2, CAMSAP2, MMP9, TPD52L2, RNF19B, MAPKBP1, GHR, IRF7, VAMP2, PKP2, NPAS2, TPP2, LY6E, PDE10A, WASF1, PTPRD, KIF13B, AGAP1, DNAJB14, SCGB1D2, TNNT3, PELI1, RIPK4,
SLC7A8, LAMP5, IFI44L, PLAAT4, NSMF, IGFBP1, BCAT2, KIAA0930, EMP1, ACSL4, TBC1D31, SEMA5A, CSGALNACT2, DDX39A, PLXNA1, SOWAHC, TGFBR3, GSDMB, SLC2A6, IL6, PLA2G7, GBA1LP, IPO13, PROM1, PDE4A,
PLPPR1, PDZRN3, MMP11, RAB21, PTN, TRPM4, MFAP4, GABARAPL1, DNMT1, UAP1, KLHL21, FABP4, KRT14, MGAT2, MAD1L1, ENPP1, REG1B, PMP22, NAA40, AOC1, PHTF2, CYP1B1, CDH1, TBC1D8
